Silenced gene: GID8
Species: Homo sapiens
Database: CM4AI KOLF21J CRISPRi Gene Perturbation Atlas, Harmonizome

Up-regulated genes (227):
ABCA8, ADH1B, AFMID, AGR2, AICDA, AKAP9, AKR7A3, ALDH3A1, ALOX5AP, AMH, AMZ1, ANKRD52, AOAH, AQP11, ARHGAP42, ARRDC1, ASIC3, ATRX, BCL2A1, BEND5, BGN, BMP7, BPIFC, BTBD16, BTNL3,
C16orf82, C1orf54, C20orf202, C2orf78, C6, C8orf48, C8orf90, CADM3, CASQ2, CCDC17, CCL15, CD79A, CDC123, CDH24, CDPF1, CEACAM21, CKAP5, CLDN16, CLDN34, CLPSL1, CMTM4, CNOT12, COG3, CORO7, COX7B2,
CRX, CTAGE1, CXCL14, CYP1B1, CYP20A1, CYP26C1, CYP2D6, CYP4A11, CYP4A22, CYTH4, DAO, DNAH12, DNASE1L2, DPH2, DRD1, ECM1, EEPD1, ELL2, ENDOU, FABP12, FAM240A, FCGR2A, FLVCR1, FOXR1, FPR1,
FRMD5, GATA2, GNG13, GPD1, GPR12, GRXCR2, GSTT4, GYPB, HEPACAM, HLA-DQA1, HMX3, IGF1R, IKZF3, IRF5, ITGB1BP1, KCNJ16, KCNJ5, KLHL38, KLHL6, KRCC1, KRT3, KRT86, LDB3, LGALS2, LMX1A,
LMX1B, LOC124906892, LONRF2, LRRC10B, LRRC46, LRRC8D, LSP1, LTB4R2, LY6L, LZTS3, MAGEA10, MAGEB1, MAGEB6, MEOX1, METTL21C, MISP3, MPIG6B, MPL, MPPE1, MRC2, MSLN, MYL4, MYO1A, MYOZ2, NDST4,
NEK7, NFKB1, NPIPA3, NR2F1, NREP, NT5DC4, NUGGC, OCSTAMP, OR52D1, OR52E8, OSR2, P2RY4, P2RY6, P4HB, PALMD, PASD1, PCDHA3, PCDHGA9, PGA5, PGAM4, PGCKA1, PI16, PLA1A, PLA2G4D, PLVAP,
PPP2R2C, PRNP, PRR15L, PTGFR, PTHLH, PTPN12, PTPRD, PTPRH, RABEP1, RASA4, RASSF10, RBP4, RCC2, REELD1, RGSL1, RHEX, RIIAD1, ROCK1, RPL14, RTBDN, SBK3, SEC14L3, SETD2, SHE, SHISA8,
SLC35G5, SLC4A1, SLC51A, SLFN11, SOX1, SOX18, SPATA25, SPATA4, SPINK13, SPNS3, SRD5A3, ST6GAL1, SYCP2, SYNGR4, SYT1, TACR1, TANC2, TBC1D10C, TBC1D26, TEKT2, TEP1, TESPA1, TEX13C, TF, TGM7,
TH, TLE7, TLR6, TMC2, TMEM100, TMEM192, TMEM240, TMEM86A, TMPPE, TMPRSS11F, TMSB4X, TMTC4, TRIM33, TRIM67, TRIM77, TRPV3, TSPAN1, TSPO2, TYR, UBE2D3, UBTF, UCN, UROC1, UTS2B, WDCP,
WDHD1, ZNF219
